Organism: Mus musculus
Source: Enrichr library RNAseq Automatic GEO Signatures Mouse
Set type: genes differentially expressed between conditions of a GEO RNA-seq study

Up-regulated or higher (250):
Aadat, Aars1, Abcb4, Abcd3, Acaa2, Acadl, Acadm, Acat1, Acnat2, Acox1, Acp1, Acsl1, Adh5, Adtrp, Afm, Agpat2, Agpat3, Aifm1, Ak3, Akr1c19, Aldh7a1, Aldh9a1, Amacr, Amfr, Apcs,
Apon, Arhgap35, Atp5f1a, Atp5f1b, Atp5mc1, Atp5mc3, Azgp1, Bkgd, Bola3, Btd, C1rl, C8a, C9, Cacna1d, Camk2n1, Cpb2, Cat, Cbr1, Cdk4, Cfb, Cfi, Cfl2, Chchd10, Chchd3, Chdh,
Cisd1, Cluh, Col18a1, Cox20, Cox7a2, Cpox, Cpped1, Creb3l3, Scp2, Cyb5a, Cyb5b, Cyc1, Cpn1, Cyp2d22, Cyp2r1, Cyp4v3, Dbi, Dbt, Ddt, Decr1, Dennd5b, Dhcr24, Dnajc19, Dnajc3, Dnase2b,
Gpt, Dsp, Dvl2, Ebp, Ebpl, Eci1, Emc6, Entpd5, Eny2, Epb41l5, Errfi1, Esd, Esr1, Etfa, Etfb, Etfdh, Evi5, F10, F11, F2, F5, F9, Fads1, Fech, Fga,
Fgl1, Fh1, Fkbp4, Fmo5, Ftcd, Gclc, Gclm, Gcsh, Gfm1, Gk, Glo1, Glud1, Glyat, Gnpnat1, Got2, Gpd1, Gphr, Gpt2, Grpel1, Gstk1, Gstz1, Gucd1, H6pd, Habp2, Hadh,
Hc, Higd1a, Hook1, Hsdl2, Hspa9, Igsf5, Impa1, Kmo, Kyat3, Lap3, Larp1b, Dld, Lman1, Lonp1, Lonp2, Lpgat1, Magi3, MARC2, Met, Mkrn2os, Mlxipl, Mmut, Mob3b, Mocs2, Mpc2,
Mrpl12, Mrpl50, Mrpl58, Mrps31, Mrps34, mt-Nd6, Mtch2, Mthfd1, Mttp, Myo1b, Nadk2, Nav2, Ndufa10, Ndufb9, Ndufc1, Ndufs4, Ndufv1, Nectin3, Nek6, Nipsnap1, Nit1, Nop9, Nudt4, Oaf, Ociad2,
Onecut2, Os9, Pals2, Pcca, Pde3b, Pebp1, Pemt, Pgrmc1, Pm20d1, Ppa1, Ppa2, Ppm1b, Prdx1, Prdx6, Proc, Proz, Prxl2a, Pter, Ptprd, Ptprf, Pxmp4, Qprt, Qsox1, Rdx, Rora,
Sc5d, Sdc1, Sec14l2, Sec23a, Sec31a, Selenoi, Sephs2, Sfxn1, Shmt2, Skp1, Slc17a1, Slc17a4, Slc25a1, Slc25a13, Slc25a23, Slc25a39, Slc2a2, Slc35d1, Slc39a14, Slc7a2, Slco2b1, Smlr1, Sord, Spr, Ssbp3,
Stra6l, Sucla2, Suclg1, Suclg2, Tex2, Thnsl2, Timd2, Tle5, Tmem19, Tmem238, Tmt1b, Tpi1, Ttc38, Tuba4a, Txn2, Ugp2, Ugt1a7c, Ugt2b34, Upb1, Uqcrc2, Uqcrfs1, Uqcrq, Urod, Wwc1, Xylb

Down-regulated or lower (250):
5031439G07Rik, Abcg3, Abi1, Abi3, Abtb3, Acap2, Acp2, Actb, Actn1, Actr3, Acvrl1, Adam10, Akt3, Ano6, Apbb1ip, Apobr, Arhgap15, Arhgap17, Arhgap25, Arhgap30, Arhgap9, Arhgdib, Arid4a, Arl4c, Arpc1b,
Arpc2, Arrb2, Asap1, Atp2b1, Atp8a1, B4galt6, Bank1, Bmp2k, Bnip2, C3ar1, Camk2d, Capza2, Casp1, Cbl, Ccrl2, Cd44, Cd72, Cd83, Celf2, Cerk, Clec12a, Clec4a2, Clta, Creb1, Csf1r,
Csf2rb, Ctsa, Ctsb, Ctsc, Ctss, Cttnbp2nl, Cxcl16, Cxcl2, Cyfip1, Cyrib, Cysltr1, Cytip, Dab2, Ddx60, Dnajc13, Dock2, Dock8, Ehbp1l1, Ehd4, Epb41l3, Erp29, Etv3, Fcgr1, Fgd2, Filip1l,
Fmnl2, Fnbp1, Frmd4a, Fuca2, Fyb1, Fyn, Gab2, Gbp5, Gbp9, Git2, Gmfg, Gnai2, Gng2, Grk2, Gusb, Hacd4, Hcls1, Hexa, Icos, Ifi203, Ifi44, Il10rb, Il18bp, Il1b, Inpp5d,
Iqgap1, Irag2, Irak4, Irf8, Itga4, Itpripl2, Itsn1, Jak1, Kdm6b, Kif21b, Klf2, Klf7, Lair1, Laptm5, Leprot, Ly86, Lyn, Macf1, Maf, Mbnl1, Mcl1, Mef2a, Mertk, Metrnl, Mgat4a,
Milr1, Mndal, Mpeg1, Mrc1, Ms4a6b, Ms4a6c, Myo1g, Myo9a, Ncf1, Ncf2, Nckap1l, Ncoa3, Ncoa7, Necap2, Nfkbia, Nfkbiz, Niban1, Nlrc4, Npc2, Nptn, Nrip1, Ostf1, Otulinl, P4ha1, Pgm2l1,
Phactr2, Phf11d, Picalm, Pim1, Pirb, Pitpna, Pkib, Plcb2, Plcg2, Plek, Plekha2, Plekhm3, Plekho2, Pou2f2, Ppp1r15a, Ppp1r18, Prex1, Prr5l, Psd4, Ptgs1, Ptpn1, Ptpn6, Ptprc, Ptpre, Pycard,
Rab7b, Rac2, Rap1b, Rap2b, Rasa3, Rasgef1b, Rbms1, Rcsd1, Rel, Rftn1, Rgl1, Rgs1, Rgs10, Rgs2, Rhoh, Rassf4, Runx1, Samhd1, Samsn1, Satb1, Sdcbp, Sec14l1, Sh3glb1, Sh3kbp1, Sipa1,
Skil, Slc26a2, Slc3a2, Slc40a1, Snx18, Snx2, Snx5, Soat1, Spi1, Spire1, Srgap2, Srgn, St8sia4, Stk10, Stk4, Swap70, Syk, Synj1, Tagap, Tasl2, Tbc1d9, Tbxas1, Tcf4, Tln1, Tlr13,
Tm6sf1, Tmcc3, Tmem106a, Tmem132a, Tnfaip2, Tnfaip8, Lcp1, Tpd52, Trim30a, Trps1, Ubap2l, Ubn1, Usp12, Usp25, Vav1, Vsig4, Wasf2, Wipf1, Wnk1, Zbtb4, Zdhhc20, Zeb2, Zfp710, Znfx1, Zswim6

Set: Bile Duct Disruption Cholestasis GSE157088 1
Study: GSE157088
